GOT1L1
Homo sapiens, CM4AI KOLF21J CRISPRi Gene Perturbation Atlas, Harmonizome

Up-regulated genes (222):
PTH1R, FOXE3, HPR, AANAT, ACP4, SIRPG, CD79A, SCN11A, RIMBP2, IL2RG, BRDT, LONRF2, ASCL5, CERT1, HTD2, CD80, LRTM3, HBZ, OR2A42, GNPAT, PLEK2, ZFYVE21, CRX, SSH3, IL27,
PGK2, PLCH2, B3GNT3, WNT4, MUCL3, ARHGAP25, LECT2, ADORA3, CYP3A5, PTGDR, TMEM45B, HOPX, NMUR1, C1QL2, MYO1G, FAM167A, SLC2A7, PRDM16, NPTXR, C17orf107, IL13RA1, C9orf152, REM2, RNASE9, GUF1,
LOC124906010, CLIP4, NYX, PLAAT4, YKT6, CEACAM8, AWAT1, CCNDBP1, ADAM2, UBE2L5, CIMAP1B, EVPLL, FADS2, H2BW2, NWD2, C11orf16, CCNB3, SHOX2, NUP188, RERGL, DPPA4, CRYGA, LRRC63, VXN, DMBX1,
KHDC3L, TIPE2, NPPB, IRF2, SYNGR4, DEFB134, WFDC13, ATG5, ITGA10, BMP3, TTI1, TRAF3IP3, TMEM41B, FGFBP1, MARCHF7, ARPC5L, CYP3A7, LRRC53, ARRDC5, SPMIP11, CD8A, NPR3, TCTN3, GNG5B, TAS1R1,
CMTM5, HCRTR1, SLC36A3, PTPRC, TRIM50, FAM167B, LRRC24, CD79B, CLCA4, MXRA5, SOSTDC1, PRDX4, PARVG, GABRD, ZNF132, IL37, KIAA1755, IGIP, GPHA2, SYCP1, SPTLC1, OR8D4, MROH5, BEAN1, LRRC36,
SLC17A3, TGM4, TTC36, PCDHGB4, NRDE2, OR52E4, RMI1, CALCA, MYH13, CLCA1, LRIT3, MYL10, HRCT1, DHX9, LY96, FRG2C, CSAG1, NFE2, CHRFAM7A, CFAP299, SV2B, TRPM5, TRPC5OS, GABRR2, EPHA5,
RHOXF2, ATP1B3, SLC25A41, ZFP57, PNLDC1, LVRN, TAS2R3, AGT, TSGA13, GPR61, RBM45, HBE1, GRIK1, DCBLD1, CMKLR1, PLCD4, GALNTL5, WHAMM, ASB9, C3AR1, OR13A1, SLC39A12, TTPA, SRD5A2, CHRNA7,
ZACN, PROX2, TFF3, SH3TC2, NUTM2B, ANKFY1, FNDC1, CLEC19A, USP26, PAX2, LGALS9, GOLGA8T, CX3CR1, ACYP2, KCTD21, KRTAP13-4, OR2A5, B3GNT8, DDX21, CCDC17, AOC1, PTPRH, SMIM5, PRG4, LY6K,
TEKT5, GALNT9, IZUMO1, RMND5B, NCR3, PGBDF, ERVH48-1, ZNF560, MINDY4B, CCR3, ORC4, LSMEM1, PRAM1, MYCT1, SPACA5, SIM1, ARGFX, CDH11, ARR3, GPR151, RAET1E, EMP1
